Organism: Homo sapiens
Source: Enrichr library Gene Perturbations from GEO
Set type: genes differentially expressed after knockdown, knockout, mutation or overexpression of the named gene
Resource: http://www.ncbi.nlm.nih.gov/geo/

Up-regulated or higher (297):
HSPB7, RFX1, CHD8, ENC1, MIR609, TERT, SNORA38B, SGF29, TRANK1, CYP1A2, ZNF611, NCOA3, PGC, RNF169, GJB1, TMEM209, C19orf12, H2AC4, PGPEP1, POU2F2, ADGRE4P, MIR93, CACNA1S, EXOSC5, JAK1,
WT1-AS, OR6C76, HDX, LMBR1L, PTBP1, IGF2BP1, UQCR11, SOWAHC, DDX60, EFL1P1, STAU1, MIR2113, PRODH, SIMC1, PROS1, CUTALP, KCNF1, CSNK2B, VPS45, COX6A2, SLC75A1, CPVL, OR51G1, H3-3B, ATP2B4,
CORIN, NT5C3B, MIR1258, GRM8, OR10V1, SEPSECS, ZNF333, CSH2, SERPINB1, BRD1, S100P, MARVELD1, AIDA, TRIM28, NEB, LOC642929, ZNF346, GSDMD, COX6B2, DIO2, FBXO32, CCDC54, FKRP, ZNF414, ST6GALNAC6,
LINC00921, ARL6IP6, UNKL, ZNF479, METTL17, TP73, COPS9, TEAD3, HOTTIP, GDF6, PEX16, NPSR1, KCTD11, FCRL5, ZNF432, ECI2, SLC18B1, PAK6, MIR135A2, SNORD114-31, LRRC70, GMIP, LDOC1, FIS1, AGA,
VTRNA2-1, ITPR1, ZNF702P, SPATA24, ARHGEF37, C19orf84, SMG6, PRAMEF16, RSPH14, ITGB5, MIR659, FKBP7, NREP, C2, LOC100130370, PLXND1, CT47A6, TTTY7B, POTEI, FAM111B, KCNJ2, POLR3E, SOX9, DCSTAMP, MIR512-2,
MIR564, DNAJC3, OR5D14, NOL7, ORAI2, LAX1, ZBTB9, CA12, RAC2, PIK3R3, RBL2, FBLN7, MFRP, LYZ, ZSCAN12P1, AURKAIP1, SIX6, HOXB2, ARB2A, ANKK1, PYM1, H2BC4, MIR27B, GPR20, HBG1,
MMP11, MCF2L2, SGSM2, SH3GLB1, APOA5, MAP3K7CL, DERL1, CELA2A, KLB, ZNF677, ZNF148, FLJ36777, ZNF223, OR52E4, RXFP2, LRRC32, OR51A4, ZNF25, COLEC11, PNMA1, ORC1, CEBPB, SKA3, RPL38, RDX,
LINC00473, CCDC196, ASIC1, ZNF749, RBMY1F, EXOSC3, MAOA, AQP3, SNORA24, SLC14A1, CDK8, TRMT13, CATSPERB, CMTM2, DDX47, LINC00926, DPYSL4, SLF1, EHBP1L1, SMYD2, DRC4, OR2K2, DNAL4, LOC100288238, TGIF2LY,
AIFM2, DKKL1, AKAP1, SNORD113-7, DENND10, TLK1, POLR2A, PLRG1, TEF, ANKRD37, RYR2, IL2RG, SAMD10, MRGPRX3, CXorf51A, DUSP21, PRR16, LGI1, DDX24, TPM3P9, SATL1, RAB22A, GSTT1, MTAP, IL3RA,
PDE7B, LDB1, DPT, ITGA11, ABTB1, RGS9, SSTR5, DLEU1, CKAP2, LRRC42, WARS1, NLGN3, ISY1, CFAP161, WFDC9, MARK1, LXN, E2F7, HLA-E, MIGA2, ARL17A, OVOL1, KRT28, SH3BP2, APCDD1L,
ULK2, PTPRE, FKTN, SNHG1, GXYLT1, OR5M11, FOSB, MIR628, CGNL1, PIP4K2C, FUCA2, IRS2, FFAR3, SNORD52, CDRT15L2, KRTAP5-3, RRP15, MIR490, RASL11B, SSH2, GPR50, SURF6, PDHX, SRP9, ESPNL,
OR5M3, HCFC2, SNORD72, LOC100130798, CLEC4D, GABRR1, SPINK4, TBX18, LIX1, ANXA10, EFNB3, LRP2BP, TMC3, PDXK, VPS37C, PKD1L1-AS1, MRPL51, LINC02901, DCAF10, LIMS2, SPRR1A, EHD2

Down-regulated or lower (303):
A1BG-AS1, ACADL, ACTL8, ACTR1A, ADAM23, ADAMTS6, AGBL3, ANKRD34C, AP3B2, APCS, APLF, APOBEC2, APOD, ARHGAP10, ARHGEF17, ASAP1-IT1, ASMTL-AS1, ATAD2B, ATP23, B4GALT1, BAG1, BCL6, BFSP2, C15orf61, C1QTNF12,
C9orf78, CA5B, CADM2, CAMK4, CARD9, CASC2, CBLL1, CCDC180, CCDC42, CD207, CD22, CD6, CEACAM19, CEACAM5, CEP85, CERCAM, CETN2, CFAP95, CGB8, CHLSN, CISD3, CKMT2, CLDN3, COL16A1, COL4A2,
COLGALT2, COQ10A, COX7B2, CREB3L2, CRYGS, CTCF, CTSV, CXCR4, DDX55, DDX59, DIS3, DLEC1, DLGAP2, DPH3, EAF2, EDEM2, EGOT, EHD3, EI24, ESR2, F8A3, FABP2, FAM168A, FAM184A, FAM81B,
FGF17, FLJ43681, FSCN3, FZD10, GAL, GALC, GALNT18, GATA4, GATA5, GCC2, GET3, GINS2, GJB3, GPR137C, GPR160, GPRC5B, HBEGF, HIVEP3, HMGN5, HOOK2, HROB, HTR6, HYI, IFNA10, IFNA14,
IKZF1, IL24, INTS4P2, IRX2-DT, ITPK1, JMJD7, JRK, KANK2, KIR2DL2, KRT33B, KRT37, LASP1NB, LCE3C, LHCGR, LILRA1, LIN7B, LINC00900, LINC02868, LIPE-AS1, LMTK1, LOC100129148, LOC100132352, LOC100133461, LOC102724552, LOC284379,
LOC286254, LRRC56, LRRC59, LRRC75A, LRRFIP2, LURAP1, LUZP1, LYRM4, MAFG-AS1, MAN2B2, MAPRE1, MBL1P, MCM5, MCUB, MEGF6, METTL13, MIR1272, MIR218-1, MIR30E, MIR34A, MLLT6, MLST8, MMP26, MORC2, MORN1,
MRPL19, MRPL22, MRPL35, MSANTD4, MT1H, MT1L, MYO3B, MYOM2, MZT2A, NAGPA, NDN, NELL2, NEU3, NEUROD2, NGLY1, NHLRC3, NOBOX, NOXA1, NPR2, NRK, NSFL1C, NUS1, NWD1, OMD, OOSP2,
OR14A16, OR51M1, OR52K2, OR52N4, OR5AS1, OR8B2, OR8B8, OR9Q2, P2RY6, PAPOLB, PARD3, PART1, PCDH12, PCGF3, PCYOX1L, PCYT2, PEBP4, PELI1, PGAP6, PIPSL, PLAA, PLGRKT, PMP2, PNPLA8, POLD3,
POLR2G, POPDC3, PPP3R2, PRAMEF19, PRMT7, PRX, PRXL2B, PTPN4, PTPRN2, RAB11FIP1, RAB13, RAB33A, RABAC1, RAD54L, RASD2, RELA, RIT2, RNASE2, RNF215, RNF43, RNU5A-1, RPL14, RPS3, RSF1, RTL10,
SARM1, SAXO4, SCFD1, SCN1A, SERPINB11, SH2D4A, SHOC1, SIRPB2, SKIC8, SLC18A1, SLC1A2, SLC25A30, SLC35A2, SLC6A1, SLFN5, SMAD5-AS1, SMCR5, SNCB, SNHG17, SNORA40, SNORD114-3, SNORD12, SNX18, SPANXB1, SPRR2F,
SPZ1, SRGAP1, SS18, SSBP1, STAC, STX4, SUFU, SUGT1, SYNPO2L, TAF1L, TAS2R50, TBC1D10C, TBCEL, THBS3, THUMPD3-AS1, TLL1, TM4SF4, TMEM255B, TMEM45B, TMEM63A, TMSB4X, TOMM34, TPK1, TSHB, TTK,
TTTY15, TWIST1, TXNRD3, UBD, UBE3D, UGT2A3, UMPS, USP9Y, VCX, WEE2, WSB2, XAGE2, XPO1, ZBTB1, ZC3H12B, ZKSCAN1, ZNF485, ZNF517, ZNF525, ZNF570, ZNF579, ZNF600, ZNF622, ZNF669, ZNF761,
ZNF784, ZNF787, ZNG1C

Gene list: RAP1A KO human GSE61900 sample 2906
Study: GSE61900
